Organism: Homo sapiens
Source: Harmonizome dataset LINCS L1000 CMAP CRISPR Knockout Consensus Signatures
Set type: gene perturbation
Association: gene-gene associations by differential expression of gene A following perturbation of gene B
Measurement: gene expression by L1000 assay

Increased expression (250):
GAPDH, DAPK1, PUF60, SMC1A, MMP1, ACKR3, EPB41L3, NRCAM, IFI27, SLIT2, TNS3, GPM6B, FGFR1, PLA2G2A, PTGER4, IGF2BP3, COL15A1, ITIH5, CLEC2B, SPINK1, NEAT1, AGR2, HMG20B, BTBD3, PTCH1,
SIDT2, EPHB2, SEMA6A, PLPP1, COL4A5, APOLD1, RPS6KA5, DACH1, TAC1, EDNRB, WSB1, MYOF, TMEM176B, IGF1, CADM1, LAMA4, NID1, MPPED2, MSX1, COL4A6, SETBP1, EGLN3, TCIM, TFF3, COL4A2,
COL3A1, IGF1R, CYP26B1, RHOBTB3, CAV1, DCLK1, MXRA5, RNASE1, SETD5, MTUS1, COL14A1, SASH1, ADGRF5, DDX17, XIC, STON1, CDH5, MID1, EGFL6, CPSF1, NBPF10, AMIGO2, DMD, SCRIB, ANKRD10,
SLC25A6, HEY1, GOLGA8H, MYO1D, COLEC12, VWF, HELLS, CD93, AKR1C3, CHEK2, TPD52, MGLL, TBX3, MFHAS1, SPARCL1, ANO1, PDZRN3, CXCL10, ENPP2, PCDH17, MLPH, MYO5C, CXCL5, DAAM2, COL21A1,
TTC28, PLCE1, DYNC1H1, TMEM47, ADAMTS5, PPP2R5E, FABP4, NEDD9, CPS1, KCNJ2, COPA, PLAGL1, AHCYL1, SNX7, RXRA, FOXF1, EFNB2, IRS2, HPGD, GOLPH3, MX2, DNAJA3, LUC7L3, DROSHA, FCGBP,
LMO3, DOCK9, UBR4, SRSF4, SDHAP1, LGR5, GPM6A, CES3, PCSK5, UGT2B17, DYNC1LI2, PNISR, TTC17, REV3L, TGFBR3, PKD1P1, IFI44L, GLA, APLP2, CDH1, THSD7A, OLFML2A, SOX17, RRBP1, PFKL,
TWIST1, SLC39A6, QKI, GAREM1, EGR3, KDR, FRY, UPF3A, VCP, MAF, SOX4, CASP10, KIAA0930, SLC12A7, AQP1, SPRY1, BCHE, AGAP1, EEF1D, RBPMS, SCD5, ARHGEF40, DST, CHST1, TPBG,
RCAN2, GGA1, RALBP1, AHNAK2, NEK9, EGR1, FN1, PNN, MMP3, CDH17, SNX1, CP, PBX1, ITGA6, KMT5B, ADAR, GPR37, OAS3, RBM6, FBLN2, PBX3, ZNF638, AKR1B10, IGSF3, TM9SF3,
EMC2, BRD4, PSMD11, A2M, PTPRN2, USP9X, SPON1, SDHA, CALCA, CCN2, HMGB3, SRSF1, PDCD6, ANKS1A, MATN2, COL4A1, LPCAT1, APOD, FLT1, GRIA2, PRDX1, DYNLL1, EIF4H, UBA1, MRPS28,
NCOR2, CHP2, PDGFD, AKR1C1, NOTCH2NLA, EGR2, PUM1, ROCK1, NFATC3, NCAM1, TKTL1, INHBB, NPIPA1, PROCR, OGT, IGF2R, HOXB6, SEMA3C, TXN, SLC23A2, JAM3, PALMD, SNRNP70, TPPP3, SELE

Decreased expression (250):
LTF, S100A9, S100A8, CSTA, LCN2, HBD, MXRA7, TIMM22, LYZ, DEFA4, SLC5A6, KRT19, S100A12, CRISP3, RGS4, CEACAM8, NIBAN1, CXCL12, IL7R, TACSTD2, S100P, CST7, ACAT2, TCL1A, GALNT3,
JMJD6, PHLDA1, MMP9, MPO, CD52, SLPI, TARP, BPI, MNDA, FST, BCL2A1, ANXA3, POLR2I, ELANE, PDZK1IP1, TPM4, KRT13, MSMO1, SNCA, IDI1, ANXA1, FCN1, RGS10, MAL, MS4A3,
ALOX5, PYCARD, SERPINB1, CAMP, PITX3, TSPYL5, EAPP, ITGAM, KRT5, KRT15, IL1RN, CLIC3, ALAS2, DCXR, SLC4A1, TMEM158, AHSP, CD2, TM4SF1, IL2RG, ARID4A, YPEL5, MDK, AZU1, PLAUR,
CXCL8, CAPG, AHSG, SORBS2, TPD52L1, GZMK, CIAO3, SPRR3, CEMIP, CTSG, F3, ARG1, TGFA, DEFB1, LXN, CD3D, PPBP, RNASE2, FPR1, NME4, LTB, RNASE6, DCK, PPP2R3C, PGLYRP1,
ASGR2, SERPINF1, GRB7, CTSW, RASGRP1, FOS, MICAL2, C5AR1, PI3, CDK14, INHBA, TMT1A, ZDHHC4, SELENBP1, BBOX1, SGK1, PF4, MMP8, GUCY2C, BTF3P11, PDGFC, PITX1, GCA, MPC1, VPREB3,
RWDD2B, HTRA1, TGFB1, G0S2, PADI4, MGAM, CETN2, RPA3, SPINT2, CEACAM6, FOLR1, CD59, KLHL2, DHCR7, EIF1AY, BEX3, LST1, SIRT3, PRKCA, TFDP2, PPP1R3C, ILK, FYB1, LYL1, SPRR1A,
ATRAID, RETN, FCER1G, PRSS8, TCN1, TXNDC9, CHIT1, SDC1, PHLDA2, NT5E, SH3TC1, ORM1, UROD, EVI2A, IPO13, AK1, SRPRB, BLVRB, SVIL, ZNF652, PSME1, ATP6V0B, CYP1B1, TPM2, SLC35A3,
PSPH, SNX6, WFDC2, CPVL, SAMSN1, GPSM3, HBZ, DOK5, RRP8, NFE2, EPB42, APOH, BAMBI, GPR65, TENT5C, DNMT3A, CCL5, CYP51A1, CYBB, ERCC1, CDC42, TESC, DERL2, ZBTB18, MAMLD1,
NT5DC2, BUD31, CD27, GLUL, RAP1GAP2, CD74, PTPRCAP, HAMP, IFRD2, PAK1, IGLL1, GYG1, DHCR24, TNNT1, TCEAL1, IL18RAP, KLF1, NKX3-1, EHD1, PTPRK, CLEC4A, PTP4A1, SINHCAF, SMAGP, S100A7,
OAZ3, AFP, AREG, GAMT, ALB, SLC1A1, SIX2, TYROBP, AMDHD2, SMYD2, PRTN3, MRPS10, CLC, RSL1D1, UAP1, VEGFA, IFI30, RSL24D1, KLRB1, ADI1, SERPINE2, CMPK1, CD79A, LIMD2, DDX3Y

Set: TSLP
thymic stromal lymphopoietin. This gene encodes a hemopoietic cytokine proposed to signal through a heterodimeric receptor complex composed of the thymic stromal lymphopoietin receptor and the IL-7R alpha chain. It mainly impacts myeloid cells and induces the release of T cell-attracting chemokines from monocytes and enhances the maturation of CD11c(+) dendritic cells. The protein promotes T helper type 2 (TH2) cell responses that are associated with immunity in various inflammatory diseases, including asthma, allergic inflammation and chronic obstructive pulmonary disease. The protein is therefore considered a potential therapeutic target for the treatment of such diseases. Alternative splicing of this gene results in multiple transcript variants. [provided by RefSeq, Jan 2012] (NCBI Entrez Gene Database, 85480)
Link: https://ncbi.nlm.nih.gov/gene/85480
